# EGF-816

Organism: Homo sapiens
Source: Harmonizome dataset LINCS L1000 CMAP Chemical Perturbation Consensus Signatures
Set type: small molecule perturbation
Association: gene-small molecule associations by differential expression of gene following small molecule perturbation
Measurement: gene expression by L1000 assay

Increased expression (2):
- DHCR24 (24-dehydrocholesterol reductase)
- ALDOC (aldolase, fructose-bisphosphate C)
